Organism: Homo sapiens
Source: Harmonizome dataset LINCS L1000 CMAP Chemical Perturbation Consensus Signatures
Set type: small molecule perturbation
Association: gene-small molecule associations by differential expression of gene following small molecule perturbation
Measurement: gene expression by L1000 assay

Increased expression (33):
SYNGR3, BACE2, CTNNBIP1, TTLL3, ZNF384, DAPK2, PNLIPRP1, ZNF710, PHF3, NAGK, CHST8, CLPS, VPS37C, AOC4P, PIWIL1, VNN1, UPF3B, ZNF34, MGRN1, FBXO42, NCF2, SPI1, BIRC3, UBA7, CIITA,
DOP1A, CLDN15, PLEKHA8P1, PXDC1, TTC17, MANBA, SEC13, RBM41

Decreased expression (66):
RUVBL1, TXNDC9, MTMR10, CADM3-AS1, USP39, CIAPIN1, HS2ST1, B9D2, DNAAF1, TSNAXIP1, NECAB2, GRIK3, TGFB3, TUFM, NME5, CFAP46, SSTR3, TK1, UXS1, NEK11, USP2, TEKT2, MNS1, SERPINB13, DHX32,
SALL2, PAICS, DGCR6L, KCNS3, CLOCK, CCT7, MAPKAPK2, MS4A12, PPIL6, TSPYL4, MT2A, PSMD9, CSNK1G3, EIF4A3, DNALI1, UMOD, SCNN1B, CCL7, DOK5, DRC8, ARPC5L, CAV3, ETV3, TFB2M, PRAMEF12,
ADRA2B, CLCN2, FUT3, SPON1, PCDHA2, ANKRD53, EIF5B, DNAI4, PAXIP1, P2RY2, PMCH, ESR1, ZMYND10, TECTA, MLN, PPP2R3A

Gene set: BRD-K35429561
